Organism: Homo sapiens
Source: DSigDB
Evidence: expression signature from Connectivity Map microarrays

Down in HL60 cells (135):
ENDOG, POP1, LAMP5, POLR1C, KIAA0930, TWNK, SCRIB, EIF5B, CCDC86, EBNA1BP2, HSPA1B, NDUFAF4, TRHDE, YIF1A, MRPL4, PPAT, FAM86B1, PDCD11, TERT, FARSA, EIF3J, UTP20, HSPA1A, CAD, MFNG,
SCLY, FXN, TSR1, RRP15, METTL1, PWP2, DESI1, UBE2J1, NOLC1, RRP9, TRIM14, DNAJA3, ALG3, OSBPL1A, RPP40, LGR4, DDX10, WDR43, ADRB2, UBE2N, NAT10, PPAN-P2RY11, WT1, KBTBD11, DPH2,
ACACA, AIMP2, SLC39A4, SIGMAR1, MRTO4, WDR74, FAM86B2, EXOSC7, PSTPIP2, SLC19A1, REXO2, RRP1B, WDR3, PHB1, CLEC11A, PNO1, ZNF593, SNAPC4, ADGRA3, PFAS, KCNN2, WDR12, BOP1, ISOC2, NOL6,
RPIA, HGH1, EXOSC5, PUS7, EIF1AX, FAM86DP, EIF4EBP1, DNAAF5, POLR1G, SLC39A14, MYBBP1A, NOC3L, BCL2, PA2G4, RCL1, PFKM, AHSA1, CA2, PRMT3, CHST12, FKBP4, NOC4L, FASN, RRS1, TUBGCP4,
RUVBL1, DDX21, MRPS17, PPAN, RIOX2, FAM86FP, TTC27, RRP1, NOP16, ALDH5A1, FAM86C1P, MAK16, SLC16A1, GPD1L, BAG2, SLC29A1, PUM3, LOC101060521, PUS1, POLR3E, PTGER4, SEH1L, RLIG1, SRM, CCDC85B,
BCS1L, LETM1, URB2, NLE1, PLXNA1, FUT4, SLC29A2, AKAP1, IFRD2, EIF2B3

Up in HL60 cells (119):
ABCA1, ADD3, ANXA1, ANXA2, APOBR, ARHGEF40, ARL4C, ASAH1, AXL, B4GALT1, BCL3, BTG1, CCL20, CCNG2, CD38, CD55, CD86, CFLAR, CHST2, CPD, CTSB, CUL4B, DNAH17, DNAJB12, DOCK4,
DUSP4, ENTPD1, EPB41L3, F11R, FAM13A, FLOT1, FLRT2, FPR1, FTH1, FTH1P5, FUCA1, GAB2, GABARAPL1, GABARAPL3, GALC, GAS7, GPR183, GPR65, H1-2, H2AC6, H2BC5, HBEGF, HGSNAT, HLA-DRA, HMGB3,
ID2, IER3, IFI30, IL10RA, IL1B, IL1RN, ISG20, KRCC1, KYNU, LITAF, LOC100506718, LPP, LPXN, MAFB, MEF2C, MEGF9, MICAL2, MIR124-1, MIR124-1HG, MPPE1, MX2, NCF2, NR4A3, PACSIN2, PDE4B,
PDE4D, PECAM1, PHLDA1, PIK3R2, PLSCR1, POLD4, PPP1R16B, PRKAR1A, RAB31, RAB8B, RASA2, RASAL1, RIN3, RNASE6, RUNX3, SAMSN1, SAT1, SDC2, SEL1L3, SERPINB1, SGK1, SH3TC1, SIPA1L1, SKIL, SLA,
SLC16A10, SLC2A14, SLC2A3, SMOX, SPTAN1, SSH1, TARP, TGM5, THBS1, THEMIS2, TIMP1, TNFAIP6, TNFRSF1B, TPM4, TRAC, TREM1, TRGC2, VCAN, YPEL5

Compound: tetryzoline
